# LJP006 MCF7 24H-A443654-0.12

Organism: Homo sapiens
Source: Enrichr library LINCS L1000 Chem Pert
Set type: genes differentially expressed after treatment with a drug or compound
Resource: https://clue.io/

Up-regulated or higher (91):
TBX3, ZNF266, IER5, CDK5RAP3, SMAD3, EIF5A, MMP7, STK38L, SMAD7, ABL1, KYNU, RALGDS, TMEM45A, RNF128, RPL31, PROM1, BHLHE40, ID2, SPATA20, GLS, HEPH, MT1E, SH3GLB1, ZSWIM8, DNAJB2,
ABCB1, PHF20, RBM8A, CPSF1, LGALS4, CHERP, TSC22D3, GOLGA8B, ANKRD10, KDM3A, BEX1, PDK4, MT1X, SNX6, TFF1, HECA, GABRP, FHL2, SH3YL1, MT1G, VGLL4, MT1F, NBPF10, PARP6, CCDC92,
KHDC4, GADD45A, TRIO, RFX5, LAMC2, CDH3, ZFP36L2, SERPINB2, CCND2, MT1H, SRRM2, TM4SF1, MT2A, CSNK2A2, GFUS, TGFBI, UFM1, MXI1, MYO6, RARRES1, STX1A, ZNF91, MYC, SLC6A8, MT1HL1,
GOLGA8H, P4HTM, GOLGA8A, PDZK1IP1, DDIT4, KRT7, CDC42EP3, PILRB, GADD45B, ACKR3, CCNB1IP1, RND3, SAMD4A, QPCT, RBM6, INPP1

Down-regulated or lower (108):
CAPN1, MBP, GAS2L1, CDC6, PSIP1, NUCKS1, MAL, SPARCL1, FH, ZIC1, CFH, COL6A2, COL6A3, FHL1, CTNNA1, MUC1, DBI, SCEL, TPSB2, RFC2, NAT1, ADH1B, GNG11, NR2F1, MATN2,
RANBP1, LRRC17, SLC39A8, IMPA2, PTGDS, ARPC1B, POLR2L, PITX1, RRM2, CD47, CKB, JADE2, ATP1B1, GINS2, COL3A1, EIF5A, BDH1, GALE, BLVRB, NAV3, ENO1, SIRT3, SLC16A7, BLMH, SDC2,
CHI3L1, LMNB1, DCN, TUSC3, HPGD, CACYBP, LTF, RDX, HPRT1, MDK, TPSAB1, DHFR, CCNA2, PAPSS2, ABCD3, PXDN, ACLY, STMN1, AKAP12, IFITM2, BEX3, COL5A1, LTBP1, ATF5, CIRBP,
LOXL1, FSTL1, COL1A2, ATAD2, COX8A, PHACTR2, ELAVL1, SPINK5, PBK, TARP, ALDH3A2, DHCR24, SCNN1A, FABP5, LAPTM4B, HSPA8, SPC25, CA12, LAMP3, RPS11, CBX1, POLE2, EXPH5, CCNE2, SCGB2A1,
ISOC1, MALL, CD14, COL6A1, TUBB4B, IFITM3, SLC26A2, ELOVL6
